Set: CPC005 MCF7 24H-ethacrynic acid-10.0
Species: Homo sapiens
Database: Enrichr library LINCS L1000 Chem Pert
Set type: genes differentially expressed after treatment with a drug or compound
Resource: https://clue.io/

Up-regulated or higher (42):
- METTL4 (methyltransferase 4, N6-adenosine)
- FDFT1 (farnesyl-diphosphate farnesyltransferase 1)
- APBB2 (amyloid beta precursor protein binding family B member 2)
- ABCA1 (ATP binding cassette subfamily A member 1)
- CD81 (CD81 molecule)
- EDEM3 (ER degradation enhancing alpha-mannosidase like protein 3)
- CHN2 (chimerin 2)
- AASS (aminoadipate-semialdehyde synthase)
- AK2 (adenylate kinase 2)
- MISP (mitotic spindle positioning)
- UBQLN2 (ubiquilin 2)
- EXOSC5 (exosome component 5)
- CASKIN2 (CASK interacting protein 2)
- ATP2B1 (ATPase plasma membrane Ca2+ transporting 1)
- USP14 (ubiquitin specific peptidase 14)
- BNC2 (basonuclin zinc finger protein 2)
- STXBP1 (syntaxin binding protein 1)
- B3GALT1 (beta-1,3-galactosyltransferase 1)
- ERGIC3 (ERGIC and golgi 3)
- APOE (apolipoprotein E)
- ANKRD12 (ankyrin repeat domain 12)
- BLCAP (BLCAP apoptosis inducing factor)
- PKP3 (plakophilin 3)
- ARL4A (ARF like GTPase 4A)
- CD47 (CD47 molecule)
- CFLAR (CASP8 and FADD like apoptosis regulator)
- TCERG1 (transcription elongation regulator 1)
- CRY2 (cryptochrome circadian regulator 2)
- EP300 (EP300 lysine acetyltransferase)
- SYNGR3 (synaptogyrin 3)
- PTK2B (protein tyrosine kinase 2 beta)
- ENC1 (ectodermal-neural cortex 1)
- PROS1 (protein S)
- POLD4 (DNA polymerase delta 4, accessory subunit)
- ASIC2 (acid sensing ion channel subunit 2)
- CNOT4 (CCR4-NOT transcription complex subunit 4)
- KCND3 (potassium voltage-gated channel subfamily D member 3)
- CLN3 (CLN3 lysosomal/endosomal transmembrane protein, battenin)
- SH3BP5 (SH3 domain binding protein 5)
- CLN5 (CLN5 lysosomal BMP synthase)
- RPAP1 (RNA polymerase II associated protein 1)
- CHRNG (cholinergic receptor nicotinic gamma subunit)

Down-regulated or lower (45):
- ADAM5 (ADAM metallopeptidase domain 5 (pseudogene))
- AMBRA1 (autophagy and beclin 1 regulator 1)
- ARSB (arylsulfatase B)
- ATP8B4 (ATPase phospholipid transporting 8B4 (putative))
- BOP1 (BOP1 ribosomal biogenesis factor)
- C2CD2 (C2 calcium dependent domain containing 2)
- CAT (catalase)
- CBLL1 (Cbl proto-oncogene like 1)
- CCNC (cyclin C)
- CD84 (CD84 molecule)
- CD86 (CD86 molecule)
- CDC14B (cell division cycle 14B)
- CDC16 (cell division cycle 16)
- CDH18 (cadherin 18)
- CDKL5 (cyclin dependent kinase like 5)
- CLDN9 (claudin 9)
- CNOT8 (CCR4-NOT transcription complex subunit 8)
- COA1 (cytochrome c oxidase assembly factor 1)
- CPNE6 (copine 6)
- DAXX (death domain associated protein)
- DCAKD (dephospho-CoA kinase domain containing)
- EID1 (EP300 interacting inhibitor of differentiation 1)
- EIF4G1 (eukaryotic translation initiation factor 4 gamma 1)
- FOLH1 (folate hydrolase 1)
- FXYD3 (FXYD domain containing ion transport regulator 3)
- GFI1B (growth factor independent 1B transcriptional repressor)
- GP9 (glycoprotein IX platelet)
- GPM6A (glycoprotein M6A)
- GRK3 (G protein-coupled receptor kinase 3)
- IDUA (alpha-L-iduronidase)
- IFT81 (intraflagellar transport 81)
- IGFALS (insulin like growth factor binding protein acid labile subunit)
- ITGB5 (integrin subunit beta 5)
- LAGE3 (L antigen family member 3)
- MLEC (malectin)
- MPP3 (MAGUK p55 scaffold protein 3)
- NENF (neudesin neurotrophic factor)
- PHC1 (polyhomeotic homolog 1)
- STAT5B (signal transducer and activator of transcription 5B)
- TRAM2 (translocation associated membrane protein 2)
- ZNF783 (zinc finger protein 783)
- ZNF79 (zinc finger protein 79)
- ZNHIT2 (zinc finger HIT-type containing 2)
- ZNHIT3 (zinc finger HIT-type containing 3)
- ZNHIT6 (zinc finger HIT-type containing 6)
